Organism: Mus musculus
Source: KnockTF
Method: differential expression after knockdown or knockout of a transcription factor or cofactor; direction is not given

Most changed genes, in the source's order (200):
Klhl10, Nipsnap3a, 1700029N11Rik, Ppp1r3c, Myh13, 1700026D11Rik, D330041H03Rik, Ankrd69, Defb7, Epx, Il20, Or51a6, Or4f61, Asb2, Frzb, 4930430J02Rik, Or1ad1, Paqr9, Gfi1, Dmrt1, Klk12, Gpr22, Rbm44, Lrguk, 1700041C23Rik,
Or8g20, Gpr45, Defb37, Tmem215, Sp8, Adad1, Retnlb, Smpx, Pawr, Amigo2, BB031773, 9330102E08Rik, Hapln2, Or7a35, Igsf21, Otop1, Or51k1, Gm5114, Pitpnm3, Col28a1, Or4c121, Or8b101, Tspan12, Serpini2, Podn,
Or9m1, Tlx1, Spam1, Nlrp9b, Ms4a13, Hip1r, Or10am5, Gp6, Vmn1r234, Cyp2c39, 1700095B10Rik, Efcab10, Slc6a1, Dmrtc1c2, Elovl2, Apof, Gpr15, 6720468P15Rik, Ugt2b35, Or12e8, Actc1dt, C530005A16Rik, Kcnk16, Treh, Gm9,
Ptx4, Dapl1, Reep2, Mafa, Wnt3a, Susd4, Kcng3, Bfsp1, Or8k22, Nek2, Aldh1a7, Or1e34, 4933413L06Rik, Lalba, Itih2, Srpx2, Ccdc87, Arsj, Or5b108, Or2aj6, Rnf133, Hhipl2, Ear1, Smok2a, Ear10,
Or5l14, Or4f60, Slc35f2, Abcc6, Cnga3, Or4f56, Kat2a, Or5b122, Rgsl1, Alx4, Slco2b1, Prol1, Neurod1, Unc13c, Or5k16, Rem2, Cpn2, P2rx1, Cxcr2, 4933416I08Rik, Bsx, Or4p7, Or7g18, 4930478P22Rik, S1pr4,
Or6c211, Cdsn, 2010003K11Rik, Ucn3, Ear3, Or4c112, C8b, Or5w17, Mospd4, Sln, Or10ag59, Fbp2, A330023F24Rik, Or56a3, Ear7, Or8b3b, Vmn1r50, Serpina3j, Prg3, Upk2, Mylk3, Or2j6, Fgf5, Or10g1, Scg2,
Ifna4, Slc16a8, Rxrg, Ucp3, Nkx6-3, Tap2, Or1n1b, Ypel1, Gm15545, Gsta1, Syt4, Dqx1, Sult2a6, Ttll6, Kcna2, Mab21l1, Fgf20, Pla1a, Klrg2, Ralyl, Spaca7, Or7d9, Or10a5, Or52x1, Tcf15,
Tas2r118, Or55b10, Otor, Tdrkh, Wfdc15a, Kcns3, Foxc1, Taf4b, Noc2l, Tpbpa, Csgalnact1, Or13a18, Mbl2, F2rl1, Gabra4, Mchr1, Or4a72, Ncan, Tspan11, Psg19, Myo3b, Or5d35, Stk32b, Crisp1, Cenpm

Perturbed factor: Dnmt3a (DataSet_11_222)
